Gene list: BRD-K09991945_GSK-3 Inhibitor II_PC3_24.0_h_10.0_um
Species: Homo sapiens
Database: Harmonizome dataset LINCS L1000 CMAP Signatures of Differentially Expressed Genes for Small Molecules
Set type: small molecule perturbation
Association: gene-small molecule associations by differential expression of gene following small molecule perturbation
Measurement: gene expression by L1000 assay

Increased expression (27):
1060P11.3, ANXA3, ASNS, CA12, CALB1, CALD1, CD24, CHAC1, CSTA, DDIT4, FABP5, FMOD, FN1, FXYD3, HSPD1, ID3, INHBA, LYZ, MFAP5, PCK2, PHGDH, PSAT1, RRS1, SLC7A1, TIMP3,
TRIB3, ZNF185

Decreased expression (10):
- CXCL13 (C-X-C motif chemokine ligand 13)
- DHRS2 (dehydrogenase/reductase 2)
- MMP1 (matrix metallopeptidase 1)
- PDZK1IP1 (PDZK1 interacting protein 1)
- PLK2 (polo like kinase 2)
- PTN (pleiotrophin)
- RGS1 (regulator of G protein signaling 1)
- RTN2 (reticulon 2)
- SHOX2 (SHOX homeobox 2)
- SLC34A2 (solute carrier family 34 member 2)
